# VU0155056

Organism: Homo sapiens
Source: PTMsigDB
Category: sites that change under a drug in P100 assays

Proteins with sites that go up (66):
- AHNAK (AHNAK nucleoprotein): T324 up
- AKAP12 (A-kinase anchoring protein 12): S1328 up
- ALS2 (alsin Rho guanine nucleotide exchange factor ALS2): S1335 up
- ANAPC1 (anaphase promoting complex subunit 1): S688 up
- ARHGEF12 (Rho guanine nucleotide exchange factor 12): T736 up
- ATAD2 (ATPase family AAA domain containing 2): S41 up
- BAD (BCL2 associated agonist of cell death): S99 up
- BCLAF1 (BCL2 associated transcription factor 1): S648 up
- CASKIN2 (CASK interacting protein 2): S858 up
- CCDC86 (coiled-coil domain containing 86): S69 up
- CD2AP (CD2 associated protein): S458 up
- CDC42BPA (CDC42 binding protein kinase alpha): S1629 up
- CEP170 (centrosomal protein 170): S359 up
- CFL1 (cofilin 1): S3 up
- CHAMP1 (chromosome alignment maintaining phosphoprotein 1): S214 up
- CPEB2 (cytoplasmic polyadenylation element binding protein 2): S89 up
- CTNNB1 (catenin beta 1): S552 up
- DAB2IP (DAB2 interacting protein): S978 up
- DDX46 (DEAD-box helicase 46): S804 up
- DSTN (destrin, actin depolymerizing factor): S3 up
- EEF2 (eukaryotic translation elongation factor 2): T54 up
- EIF4G1 (eukaryotic translation initiation factor 4 gamma 1): S1145 up
- ENSA (endosulfine alpha): S83 up
- FAM76B (family with sequence similarity 76 member B): S193 up
- FGD1 (FYVE, RhoGEF and PH domain containing 1): S135 up
- GFPT1 (glutamine--fructose-6-phosphate transaminase 1): S261 up
- GRB10 (growth factor receptor bound protein 10): S476 up
- GTF2F1 (general transcription factor IIF subunit 1): T154 up
- HERC2 (HECT and RLD domain containing E3 ubiquitin protein ligase 2): S2454 up
- HMGN5 (high mobility group nucleosome binding domain 5): T31 up
- HSF1 (heat shock transcription factor 1): S363 up
- HUWE1 (HECT, UBA and WWE domain containing E3 ubiquitin protein ligase 1): S1084 up
- ILF3 (interleukin enhancer binding factor 3): S382 up
- INO80C (INO80 complex subunit C): S26 up
- INPP5F (inositol polyphosphate-5-phosphatase F): S123 up
- KHSRP (KH-type splicing regulatory protein): S480 up
- KLC2 (kinesin light chain 2): S610 up
- MAGED2 (MAGE family member D2): S206 up
- MAP4 (microtubule associated protein 4): S806 up
- MAPRE3 (microtubule associated protein RP/EB family member 3): S162 up
- METTL14 (methyltransferase 14, N6-adenosine-methyltransferase non-catalytic subunit): S399 up
- MLLT1 (MLLT1 super elongation complex subunit): S475 up
- MPRIP (myosin phosphatase Rho interacting protein): T542 up
- NCOA5 (nuclear receptor coactivator 5): S126 up
- PFKFB2 (6-phosphofructo-2-kinase/fructose-2,6-biphosphatase 2): S466 up
- PLEC (plectin): S4386 up
- PPP1R14B (protein phosphatase 1 regulatory inhibitor subunit 14B): T143 up
- PRP4K (pre-mRNA processing factor kinase PRP4K): Y849 up
- RNPS1 (RNA binding protein with serine rich domain 1): S266 up
- ROCK2 (Rho associated coiled-coil containing protein kinase 2): S1361 up
- RPLP1 (ribosomal protein lateral stalk subunit P1): S104 up
- RTKN (rhotekin): S106 up
- SALL2 (spalt like transcription factor 2): S684 up
- SEPTIN7 (septin 7): T332 up
- SF1 (splicing factor 1): S80 up; S82 up
- SHROOM3 (shroom family member 3): S910 up
- SHROOM4 (shroom family member 4): S664 up
- SLAIN2 (SLAIN family member 2): S366 up
- SNUPN (snurportin 1): S350 up
- TBC1D4 (TBC1 domain family member 4): S318 up
- TCOF1 (treacle ribosome biogenesis factor 1): S1378 up
- TEAD2 (TEA domain transcription factor 2): S260 up
- TP53BP1 (tumor protein p53 binding protein 1): S1618 up
- TPD52L2 (TPD52 like 2): S166 up
- TTC33 (tetratricopeptide repeat domain 33): S197 up
- WDR44 (WD repeat domain 44): T219 up

Proteins with sites that go down (34):
- ACIN1 (apoptotic chromatin condensation inducer 1): S561 down
- ADD1 (adducin 1): S12 down
- BET1L (Bet1 golgi vesicular membrane trafficking protein like): S9 down
- CARMIL2 (capping protein regulator and myosin 1 linker 2): S1381 down
- CCNL1 (cyclin L1): S374 down
- CEP128 (centrosomal protein 128): S1008 down
- CHCHD3 (coiled-coil-helix-coiled-coil-helix domain containing 3): S50 down
- DNTTIP2 (deoxynucleotidyltransferase terminal interacting protein 2): S141 down
- FOSL2 (FOS like 2, AP-1 transcription factor subunit): S200 down
- G3BP1 (G3BP stress granule assembly factor 1): S232 down
- GLYR1 (glyoxylate reductase 1 homolog): S130 down
- LRRFIP2 (LRR binding FLII interacting protein 2): S328 down
- MARCKSL1 (MARCKS like 1): S22 down
- MARK2 (microtubule affinity regulating kinase 2): S43 down
- NDRG1 (N-myc downstream regulated 1): S330 down
- NEFM (neurofilament medium chain): S633 down
- NOLC1 (nucleolar and coiled-body phosphoprotein 1): S538 down
- PJA1 (praja ring finger ubiquitin ligase 1): S70 down
- PLIN3 (perilipin 3): S241 down
- PML (PML nuclear body scaffold): S505 down
- POLR2A (RNA polymerase II subunit A): S1864 down
- PPIG (peptidylprolyl isomerase G): T358 down
- PSMA5 (proteasome 20S subunit alpha 5): T55 down
- RBM23 (RNA binding motif protein 23): S142 down
- RBMX (RNA binding motif protein X-linked): S284 down
- RPS6KA3 (ribosomal protein S6 kinase A3): S715 down
- SENP6 (SUMO specific peptidase 6): S221 down
- SMG7 (SMG7 nonsense mediated mRNA decay factor): S781 down
- SNIP1 (Smad nuclear interacting protein 1): S52 down
- SPEN (spen family transcriptional repressor): S1380 down; S1382 down
- SRRM1 (serine and arginine repetitive matrix 1): S638 down
- SRSF11 (serine and arginine rich splicing factor 11): S456 down; S449 down
- TBC1D10B (TBC1 domain family member 10B): T148 down
- TKT (transketolase): Y275 down

Proteins with sites that go both ways (2):
- NUMA1 (nuclear mitotic apparatus protein 1): S1225 up; S1840 down
- LARP1 (La ribonucleoprotein 1, translational regulator): S824 up; T785 up; S774 up; S517 down; S548 down
